# olaparib_A-172

Organism: Homo sapiens
Source: Harmonizome dataset Tahoe Therapeutics Tahoe 100M Perturbation Atlas
Set type: drug perturbation
Association: gene-drug perturbation associations by differential expression of gene following drug perturbation
Measurement: gene expression by RNA-seq

olaparib perturbation in A-172 cell line (Tahoe Therapeutics)

Increased expression (100):
- FBN1 (fibrillin 1)
- SOD2 (superoxide dismutase 2)
- DCBLD2 (discoidin, CUB and LCCL domain containing 2)
- KCNMA1 (potassium calcium-activated channel subfamily M alpha 1)
- COL3A1 (collagen type III alpha 1 chain)
- COL1A2 (collagen type I alpha 2 chain)
- ARL15 (ARF like GTPase 15)
- MBNL2 (muscleblind like splicing regulator 2)
- COL8A1 (collagen type VIII alpha 1 chain)
- DST (dystonin)
- ZBTB20 (zinc finger and BTB domain containing 20)
- DLG1 (discs large MAGUK scaffold protein 1)
- DPYSL3 (dihydropyrimidinase like 3)
- GPC6 (glypican 6)
- FNDC3B (fibronectin type III domain containing 3B)
- PRELID2 (PRELI domain containing 2)
- SEMA3C (semaphorin 3C)
- SBF2 (SET binding factor 2)
- COL5A2 (collagen type V alpha 2 chain)
- LOXL2 (lysyl oxidase like 2)
- PDE4D (phosphodiesterase 4D)
- P4HA1 (prolyl 4-hydroxylase subunit alpha 1)
- MB21D2 (Mab-21 domain containing 2)
- STAT1 (signal transducer and activator of transcription 1)
- TENM3 (teneurin transmembrane protein 3)
- GNGT1 (G protein subunit gamma transducin 1)
- SLC22A23 (solute carrier family 22 member 23)
- MEIS2 (Meis homeobox 2)
- SLC8A1 (solute carrier family 8 member A1)
- KIFAP3 (kinesin associated protein 3)
- GASK1B (golgi associated kinase 1B)
- ANK2 (ankyrin 2)
- ARRDC3 (arrestin domain containing 3)
- PSD3 (pleckstrin and Sec7 domain containing 3)
- OGA (O-GlcNAcase)
- CYLD (CYLD lysine 63 deubiquitinase)
- RAI14 (retinoic acid induced 14)
- SERPINE2 (serpin family E member 2)
- C1GALT1 (core 1 synthase, glycoprotein-N-acetylgalactosamine 3-beta-galactosyltransferase 1)
- ATP13A3 (ATPase 13A3)
- PARP14 (poly(ADP-ribose) polymerase family member 14)
- APP (amyloid beta precursor protein)
- OPTN (optineurin)
- KLF7 (KLF transcription factor 7)
- GLS2 (glutaminase 2)
- NHS (NHS actin remodeling regulator)
- TXNIP (thioredoxin interacting protein)
- TNIP1 (TNFAIP3 interacting protein 1)
- GBE1 (1,4-alpha-glucan branching enzyme 1)
- ARID5B (AT-rich interaction domain 5B)
- CDK19 (cyclin dependent kinase 19)
- FAM13A (family with sequence similarity 13 member A)
- FRMD5 (FERM domain containing 5)
- ITPRID2 (ITPR interacting domain containing 2)
- FNIP1 (folliculin interacting protein 1)
- ZNF292 (zinc finger protein 292)
- MYOF (myoferlin)
- ANKRD36 (ankyrin repeat domain 36)
- WDFY1 (WD repeat and FYVE domain containing 1)
- NEK7 (NIMA related kinase 7)
- VPS13C (vacuolar protein sorting 13 homolog C)
- HIBADH (3-hydroxyisobutyrate dehydrogenase)
- NFKBIZ (NFKB inhibitor zeta)
- GLIS3 (GLIS family zinc finger 3)
- RNF145 (ring finger protein 145)
- IMMP2L (inner mitochondrial membrane peptidase subunit 2)
- ANKRD10 (ankyrin repeat domain 10)
- PDK3 (pyruvate dehydrogenase kinase 3)
- PLOD2 (procollagen-lysine,2-oxoglutarate 5-dioxygenase 2)
- METTL15 (methyltransferase 15, mitochondrial 12S rRNA N4-cytidine)
- ARFGEF3 (ARFGEF family member 3)
- SSBP2 (single stranded DNA binding protein 2)
- CLU (clusterin)
- NAMPT (nicotinamide phosphoribosyltransferase)
- ABCC4 (ATP binding cassette subfamily C member 4 (PEL blood group))
- MBD5 (methyl-CpG binding domain protein 5)
- PRKCSH (PRKCSH beta subunit of glucosidase II)
- SMYD3 (SET and MYND domain containing 3)
- RHOBTB3 (Rho related BTB domain containing 3)
- DDX60L (DExD/H-box 60 like)
- TENT5A (terminal nucleotidyltransferase 5A)
- ZEB2 (zinc finger E-box binding homeobox 2)
- PRRX1 (paired related homeobox 1)
- EIF2AK2 (eukaryotic translation initiation factor 2 alpha kinase 2)
- UBC (ubiquitin C)
- YEATS2 (YEATS domain containing 2)
- MKX (mohawk homeobox)
- CFLAR (CASP8 and FADD like apoptosis regulator)
- XRN1 (5'-3' exoribonuclease 1)
- DCLK2 (doublecortin like kinase 2)
- MRTFA (myocardin related transcription factor A)
- PRKD3 (protein kinase D3)
- VMP1 (vacuole membrane protein 1)
- MYCBP2 (MYC binding protein 2)
- MYO9A (myosin IXA)
- FER (FER tyrosine kinase)
- SLC41A2 (solute carrier family 41 member 2)
- YWHAQ (tyrosine 3-monooxygenase/tryptophan 5-monooxygenase activation protein theta)
- AUTS2 (activator of transcription and developmental regulator AUTS2)
- EEF1A1 (eukaryotic translation elongation factor 1 alpha 1)

Decreased expression (100):
- VIM (vimentin)
- PODXL (podocalyxin like)
- CDH13 (cadherin 13)
- IGFBP3 (insulin like growth factor binding protein 3)
- ADAMTS6 (ADAM metallopeptidase with thrombospondin type 1 motif 6)
- TMSB10 (thymosin beta 10)
- SPARC (secreted protein acidic and cysteine rich)
- GAPDH (glyceraldehyde-3-phosphate dehydrogenase)
- AKAP12 (A-kinase anchoring protein 12)
- HSPA5 (heat shock protein family A (Hsp70) member 5)
- KCNQ5 (potassium voltage-gated channel subfamily Q member 5)
- COL5A1 (collagen type V alpha 1 chain)
- CCND1 (cyclin D1)
- SLC39A11 (solute carrier family 39 member 11)
- LOX (lysyl oxidase)
- CSTB (cystatin B)
- PBX3 (PBX homeobox 3)
- FN1 (fibronectin 1)
- S100A10 (S100 calcium binding protein A10)
- MT2A (metallothionein 2A)
- PLAT (plasminogen activator, tissue type)
- ABI3BP (ABI family member 3 binding protein)
- SIPA1L3 (signal induced proliferation associated 1 like 3)
- HSP90B1 (heat shock protein 90 beta family member 1)
- MAP1B (microtubule associated protein 1B)
- RPS6KA2 (ribosomal protein S6 kinase A2)
- LMNA (lamin A/C)
- EFNA5 (ephrin A5)
- ZC3HAV1 (zinc finger CCCH-type containing, antiviral 1)
- NDRG1 (N-myc downstream regulated 1)
- ANKRD11 (ankyrin repeat domain 11)
- ABL2 (ABL proto-oncogene 2, non-receptor tyrosine kinase)
- TIMP2 (TIMP metallopeptidase inhibitor 2)
- MAP4K4 (mitogen-activated protein kinase kinase kinase kinase 4)
- PKM (pyruvate kinase M1/2)
- NAV2 (neuron navigator 2)
- TAGLN2 (transgelin 2)
- ACTG1 (actin gamma 1)
- ITGA3 (integrin subunit alpha 3)
- SEMA5A (semaphorin 5A)
- POTEF (POTE ankyrin domain family member F)
- FTL (ferritin light chain)
- ZEB1 (zinc finger E-box binding homeobox 1)
- PTPN14 (protein tyrosine phosphatase non-receptor type 14)
- MSI2 (musashi RNA binding protein 2)
- MYADM (myeloid associated differentiation marker)
- LOC112694756 (uncharaterized LOC112694756)
- FLNA (filamin A)
- MACF1 (microtubule actin crosslinking factor 1)
- PTMA (prothymosin alpha)
- FLT1 (fms related receptor tyrosine kinase 1)
- DGKG (diacylglycerol kinase gamma)
- HS3ST3A1 (heparan sulfate-glucosamine 3-sulfotransferase 3A1)
- RABGEF1 (RAB guanine nucleotide exchange factor 1)
- MRPS6 (mitochondrial ribosomal protein S6)
- RIGI (RNA sensor RIG-I)
- RPL28 (ribosomal protein L28)
- PRSS23 (serine protease 23)
- S100A11 (S100 calcium binding protein A11)
- PRKAG2 (protein kinase AMP-activated non-catalytic subunit gamma 2)
- CALM1 (calmodulin 1)
- ITGA5 (integrin subunit alpha 5)
- CYTH3 (cytohesin 3)
- IRF2BP2 (interferon regulatory factor 2 binding protein 2)
- CALR (calreticulin)
- SERPINE1 (serpin family E member 1)
- ZFP36L1 (ZFP36 like 1 zinc finger CCCH-type)
- CANX (calnexin)
- EGFR (epidermal growth factor receptor)
- IFITM3 (interferon induced transmembrane protein 3)
- LRRFIP1 (LRR binding FLII interacting protein 1)
- TEAD1 (TEA domain transcription factor 1)
- P4HB (prolyl 4-hydroxylase subunit beta)
- IARS1 (isoleucyl-tRNA synthetase 1)
- IGF2BP2 (insulin like growth factor 2 mRNA binding protein 2)
- IFIT2 (interferon induced protein with tetratricopeptide repeats 2)
- PHLDA1 (pleckstrin homology like domain family A member 1)
- RPLP2 (ribosomal protein lateral stalk subunit P2)
- ADARB1 (adenosine deaminase RNA specific B1)
- SORBS2 (sorbin and SH3 domain containing 2)
- LIMS1 (LIM zinc finger domain containing 1)
- TPT1 (tumor protein, translationally-controlled 1)
- RAB7A (RAB7A, member RAS oncogene family)
- FOSL1 (FOS like 1, AP-1 transcription factor subunit)
- CDC42EP3 (CDC42 effector protein 3)
- PLXNA2 (plexin A2)
- DOCK5 (dedicator of cytokinesis 5)
- L1CAM (L1 cell adhesion molecule)
- INTS6 (integrator complex subunit 6)
- MAPKAP1 (MAPK associated protein 1)
- ASPH (aspartate beta-hydroxylase)
- RPLP1 (ribosomal protein lateral stalk subunit P1)
- ZMIZ1 (zinc finger MIZ-type containing 1)
- PEA15 (proliferation and apoptosis adaptor protein 15)
- ENO1 (enolase 1)
- S100A6 (S100 calcium binding protein A6)
- PFN1 (profilin 1)
- RPS24 (ribosomal protein S24)
- RPL23 (ribosomal protein L23)
- FSTL1 (follistatin like 1)
